Organism: Homo sapiens
Source: Enrichr library Gene Perturbations from GEO
Set type: genes differentially expressed after knockdown, knockout, mutation or overexpression of the named gene
Resource: http://www.ncbi.nlm.nih.gov/geo/

Up-regulated or higher (218):
ACP4, ACTC1, ALMS1P1, ALPG, AMIGO3, ANKRD13D, ANKRD34A, ANKRD36BP1, ANKS6, ARHGAP11B, B4GALNT1, BAGE4, BIN3-IT1, BRK1, BRPF3, C1orf210, C2CD3, C8orf44, CAD, CAMSAP1, CATSPERH, CCL4, CEACAM19, CFAP144P1, CHST3,
CIDEB, CIDEC, CKMT2, CLUH, CRNN, CST1, CST5, CTBP1-DT, CYB5R2, DCAF12L2, DGKB, DKFZP451A211, DMWD, DNMBP, DPPA3P2, DTX2, DYNLT2B, EEIG1, ELFN1, ENTREP1, ENTREP3, ERG, FAIM2, FAM167B, FAM171A2,
FAM86C2P, FAM86FP, FGF13, FLJ13744, FLJ16171, FLJ31715, FLJ42627, FOLH1, GABRG2, GALR2, GIT1, GNAO1, GPR141, GPR156, GPR31, GSK3A, HIPK1, HIPK3, HOXA6, HSD11B2, HUWE1, ICOSLG, IGLON5, IGSF3, IL18BP,
INS-IGF2, INSL3, INSR, KIF14, KLF16, KPRP, KRT74, KRT83, KRTAP10-11, KRTAP10-4, KRTAP5-8, LCE2C, LCE3A, LILRA1, LINC00328, LINC00654, LINC00905, LINC01128, LINC01165, LINC01356, LINC02877, LOC100128288, LOC100128653, LOC100129312, LOC100130071,
LOC100131496, LOC100288884, LOC100506990, LOC399491, LOC399851, LOC441233, LOC729603, LRP5, LRRC37A3, LRRC37A4P, MAGI3, MAMDC4, MIR147A, MIR181C, MIR27A, MIR30E, MIR330, MIR331, MLXIP, MMP15, MPZ, MRGPRX3, MUC21, MVB12B, NFIC,
NPIPA1, NSMF, OCM2, OPN1SW, OR2AE1, OR4D9, OR4Q3, OR6V1, OR7E19P, PACS1, PBX3, PCDHA13, PCDHA5, PDE6B, PFN1P2, PHF12, PHF21A, PKD1P1, PLAGL2, POLRMT, PREX1, PRRC2C, PRSS54, RASA2, RCN1,
RNF31, RNF38, RNU1-28P, RNU1-3, RNU2-1, ROBO4, RPAP1, RTL5, RUSC1-AS1, RUSC2, SCRIB, SCTR, SCUBE3, SELENON, SEMA4G, SH2D2A, SIGLEC5, SKI, SLC25A5-AS1, SLC9A5, SNAI3-AS1, SNORA21, SNORA23, SNORA64, SNORD116-21,
SNORD116-6, SNORD13, SNORD13P3, SNORD3D, SNORD46, SNORD8, SNORD94, SNX29P2, SPRR2G, SSH3, SUPT20HL2, SUSD2, SYNE3, TAC4, TAS2R3, TBC1D21, TBC1D22A-AS1, TENT4A, THRSP, THUMPD3-AS1, TM6SF2, TMC5, TMEM184B, TPT1-AS1, TPTE2,
TPTE2P6, TTC28, TUBA3E, TUG1, UBQLNL, UBR4, UCN2, USP35, VAC14, VLDLR-AS1, WASH5P, ZC3H12B, ZCCHC18, ZDHHC14, ZDHHC22, ZNF71, ZNF865, ZSCAN5B

Down-regulated or lower (382):
AARD AASDH ABCB7 ABRACL ACTR3C ACTR6 ADH5 AIG1 AMD1 AP3S2 APMAP APOC1 APOLD1 ARL5B ARL6IP5 ARMCX1 ASF1A ATG12 ATG4C ATP5MJ ATP6V1C1 ATPSCKMT B2M BCLAF3 BCORP1
BIVM BLID BMP5 BTD BTF3L4 BZW2 C11orf58 C12orf43 C5orf63 C6orf52 C6orf62 C9orf85 CAMLG CASP3 CASP7 CAV1 CCDC12 CCDC148 CCL26 CCNT1 CCR5 CCT8 CD2BP2 CD58 CD59
CDC40 CDK1 CDKAL1 CENPQ CENPW CEP63 CFH CHMP5 CNOT8 COA1 COMMD8 COPS2 COQ10B COQ3 COX14 COX7C CPOX CXCL8 CYSLTR2 DAZAP2 DDX1 DDX18 DDX47 DLD DLEU2
DNAAF10 DNAJB4 DPH5 DPY19L4 DRC3 DYNLT3 ECHDC1 EED EEF1E1 EFL1P1 EIF1AX EIF3K EIF6 ELL2 EMP1 ERGIC2 ESD FAM133A FAM133B FARS2 FBXO8 FHL1 FLJ43315 FLJ45825 FLJ45950
GABARAPL2 GEM GHITM GINS1 GINS3 GIPC1 GJA1 GLT8D2 GOSR1 GPATCH11 GTF2F2 GTF2H5 GUCA1A H2AC18 H2AC4 H2BC12L HAPLN1 HBS1L HDAC8 HIBCH HMGN2 HNRNPA1P10 HNRNPA1P33 HNRNPA1P6 HNRNPF
HNRNPH2 HSPA7 HTR2A HYLS1 IFIT2 IGBP1 ING3 INSIG2 ITGB3BP KDELR3 KIFBP KLRC3 KYNU LAMTOR3 LINC00339 LIPK LOC100128233 LOC100131195 LOC100132319 LOC100133315 LOC642947 LOC728323 LRRC49 LSM3 LUM
LY96 LZIC MAD2L1 MAJIN MDH1 MDP1 MED21 MED31 MED4 MED7 METTL16 MFAP1 MFSD8 MGME1 MGST2 MGST3 MICU2 MIF MIR221 MIR517C MIR98 MIRLET7C MIRLET7F1 MLF1 MMADHC
MOB4 MORC3 MPP7 MRE11 MRFAP1 MRFAP1L1 MRPL39 MRPL50 MRPL52 MRPS18B MRPS33 MRTO4 MTX2 NAP1L3 NAP1L5 NARS1 NASP NAT9 NDC80 NDUFA1 NDUFA5 NDUFB4 NDUFB6 NIP7 NOP58
NRN1 NSUN3 NUBPL NUDCD1 NUP35 NUP43 OARD1 OAT OLFML3 OR13C2 OR2L3 OR4N3P OR5T1 ORM1 OSTC PAGE2 PAK1IP1 PANK2 PCGF6 PCOTH PDCD4 PDGFC PDSS2 PEX2 PFDN1
PFDN5 PGGT1B PHAX PHF5A PHGDH PINX1 PLA2G4C PLAC1 PLEKHA3 PLEKHB2 PLRG1 PMAIP1 POLR1HASP POPDC3 PPHLN1 PPIC PPP2R3C PPWD1 PRDX3 PRECSIT PRKAG1 PRPF18 PRSS40A PRTFDC1 PSMB5
PSMC6 PSME2 RALB RAMAC RARS2 RB1 RBIS RBM34 RBMY2EP RBX1 RCHY1 REG1A RFC3 RFPL4A RGS13 RIOK2 RMDN2 RND3 RPEL1 RPL22L1 RPL34-DT RPS28 RPS29 RRM2B RRP15
RSL24D1 RSRC2 SAR1B SCARNA6 SDF2 SDHB SDHC SDHD SEC22A SEMA3E SENP8 SEPSECS SERINC1 SESN3 SFR1 SHCBP1 SHOC1 SKIC8 SLC25A40 SLC35A1 SLC35D1 SLCO1A2 SLFN12 SMIM11 SMIM15
SNAP23 SNORA24 SNORA49 SNORA69 SNORD115-3 SNORD115-35 SNORD12C SNORD1B SNORD24 SNORD25 SNORD27 SNORD43 SNORD44 SNORD45C SNORD49B SNORD53 SNORD73A SNORD77 SPO11 SPRR2D STAG3L4 STARD4 STX12 SYPL1 TADA1
TAF7 TAPT1 TAS2R46 TBC1D23 TCEAL8 TEDDM1 TFAM TIGAR TIMM8A TIMMDC1 TMA16 TMEM126A TMEM126B TMEM161B TMEM167A TMEM186 TMEM242 TMEM267 TMEM60 TMEM71 TMSB15A TNNT2 TPRX1 TRDN TRIM22
TRIM5 TRMT10C TSPAN6 TVP23B UBA3 UBXN2A UFC1 UPRT UQCRC2 URM1 UTP11 UTP3 VBP1 VDAC3 VPS25 XKR9 YIPF4 ZNF204P ZNF225 ZNF24 ZNF283 ZNF410 ZNF615 ZNF626 ZNF737
ZNF75D ZNF778 ZNF830 ZNG1E ZSCAN16 ZUP1 ZWILCH

Set: RB1 KD human GSE50532 sample 650
Study: GSE50532
